Silenced gene: EPHA8
Species: Homo sapiens
Database: CM4AI KOLF21J CRISPRi Gene Perturbation Atlas, Harmonizome

Up-regulated genes (192):
SLC25A41, SGIP1, TNIP3, ZNF285, SDC2, GALNTL5, MISP3, ALPK2, RIPPLY3, GTF2F2, GPR85, LIPK, TAS2R5, CRYGN, STAP1, CFAP97D2, CCN3, HES3, OR52I2, LY6S, RBM19, DNAI7, LRRC43, ABCC9, KCNA7,
DCAF4L1, H3-5, C4BPA, PSKH2, GPBAR1, SPRN, MESP1, ENPP6, OR2A12, CPSF4L, PRSS21, PRADC1, ABHD1, SLC25A47, PHLDB2, FRMD7, LOC122539214, S100G, PTCHD3, PDCD1, CYGB, FAM135B, RAD54L, PDCD1LG2, IL23A,
KLHL6, SCN2B, UCP3, GSTM2, ITGB6, KIF19, ZNF570, CHCT1, OR4M2, SKA3, OR3A1, KCNE1, CXorf65, NSD1, PCDHB10, HBA1, RTP3, PRAF2, MUSTN1, C2orf68, NCLN, LRRC38, H6PD, PDE4D, SIRPB1,
ATP13A5, PADI1, LIN28A, RAP2A, CLEC20A, GAPDHS, GCSAM, OTOP2, SMIM36, KRTAP5-11, TESPA1, RCVRN, GRSF1, RNASE11, GREM1, NARF, BBOX1, STRAP, NUDT4, CALCA, MANSC4, SLITRK1, MYCT1, MRPS35, LOXL4,
GALNT9, SLC25A37, ARRDC1, CRH, ENTPD3, KCNF1, KNG1, ETFA, BIN2, CCR9, ITGAD, PPP1R14D, LOC124903233, CYP3A4, HTRA1, TBX20, TAF6, FAM221B, GPX5, CARNMT1, SOX8, LY6L, OIT3, ROBO4, SLX1A,
GBP3, SPINK13, NOP53, TNKS, HSPB6, PSG9, ODAPH, ATOH8, SPATA3, GDF7, HORMAD1, CHL1, FPR2, ARHGEF2, GTSF1, KIF3B, TBXT, GSTT2, FGF8, GOLGA8K, MYH7, SERPINB8, CFAP119, NEURL2, ZNF750,
GALNT15, RERGL, PECAM1, KLHL31, KCNA5, SPEGNB, AVPR2, ADAMTSL5, IL19, DLX4, PODN, TNFRSF13B, UTS2R, COG2, RFLNB, DUSP29, SPATA46, MC1R, SOAT2, OXGR1, OPRM1, CASS4, GFRAL, MFN2, ABCA6,
ARHGAP36, ZBED3, ABRA, KRT17, SERPINA11, KCNK7, C20orf204, PCDH12, ASB2, FUT3, PRB4, COX18, THSD8, PAGE4, ARHGAP15, IL1RN, PCBP2
